Gene list: CPC008 A375 24H-vu0365121-1-10.0
Species: Homo sapiens
Database: Enrichr library LINCS L1000 Chem Pert
Set type: genes differentially expressed after treatment with a drug or compound
Resource: https://clue.io/

Up-regulated or higher (98):
TAF1A, LIMCH1, CCND2, ITM2B, B3GALT2, MARS1, PMS2P5, BMP10, NPR1, CACNG4, OLFML2B, LRP2, CYLD, CYP2A6, DECR2, CYP51A1, UGCG, P4HA2, WASHC3, ELF5, RAD50, HOMER2, CCDC59, LOX, TMEM63A,
CPNE6, CST6, EPOR, EIF2B4, CCKBR, RNF167, LCN2, UBE2C, CTBP2, DPT, EZH2, ACKR4, RETSAT, TAF7L, ZNF821, HTR3A, KIF18B, REG1CP, DTNB, UBQLN2, ZKSCAN5, PNLIPRP2, AP2S1, LSM14A, GPR22,
LINC00574, EI24, C11orf71, CES2, RFC5, MTERF3, CACNG5, ANKRA2, HNF4G, DNAH9, BRD3OS, APAF1, TCERG1, H2BC4, PRCP, DMWD, AURKA, PRY, DCTN5, JPT2, ODR4, KHDRBS3, ARHGAP28, FOXC2, DNAJC4,
GSTM1, KIF22, OTOF, TGFB2, HEMK1, KDM4A, ARL6IP4, KAT7, DKC1, BIRC5, SEC63, PAGR1, ADAMTS8, PPCDC, ARIH1, NRG1, CDC27, CEP104, ZNF83, TBC1D1, MAPKBP1, BATF, PTK2B

Down-regulated or lower (108):
- ABCC8 (ATP binding cassette subfamily C member 8)
- ADAM10 (ADAM metallopeptidase domain 10)
- ADM (adrenomedullin)
- ADRB2 (adrenoceptor beta 2)
- AKAP13 (A-kinase anchoring protein 13)
- AKR1C1 (aldo-keto reductase family 1 member C1)
- AKTIP (AKT interacting protein)
- ALDH18A1 (aldehyde dehydrogenase 18 family member A1)
- ALOX5AP (arachidonate 5-lipoxygenase activating protein)
- AMIGO2 (adhesion molecule with Ig like domain 2)
- ANK1 (ankyrin 1)
- ANKRD12 (ankyrin repeat domain 12)
- ANO10 (anoctamin 10)
- ASB4 (ankyrin repeat and SOCS box containing 4)
- ASF1A (anti-silencing function 1A histone chaperone)
- ATN1 (atrophin 1)
- B3GALT1 (beta-1,3-galactosyltransferase 1)
- BEX4 (brain expressed X-linked 4)
- BNC2 (basonuclin zinc finger protein 2)
- BRIX1 (biogenesis of ribosomes BRX1)
- BTF3 (basic transcription factor 3)
- C2orf72 (chromosome 2 open reading frame 72)
- C6orf62 (chromosome 6 open reading frame 62)
- CACNB1 (calcium voltage-gated channel auxiliary subunit beta 1)
- CALCRL (calcitonin receptor like receptor)
- CALU (calumenin)
- CALY (calcyon neuron specific vesicular protein)
- CAPRIN1 (cell cycle associated protein 1)
- CARD10 (caspase recruitment domain family member 10)
- CASKIN2 (CASK interacting protein 2)
- CCR1 (C-C motif chemokine receptor 1)
- CD247 (CD247 molecule)
- CD33 (CD33 molecule)
- CD40 (CD40 molecule)
- CD7 (CD7 molecule)
- CD81 (CD81 molecule)
- CDC16 (cell division cycle 16)
- CDK10 (cyclin dependent kinase 10)
- CEP57 (centrosomal protein 57)
- CES3 (carboxylesterase 3)
- CGGBP1 (CGG triplet repeat binding protein 1)
- CLN3 (CLN3 lysosomal/endosomal transmembrane protein, battenin)
- CLOCK (clock circadian regulator)
- CMKLR1 (chemerin chemokine-like receptor 1)
- COMT (catechol-O-methyltransferase)
- CORO1A (coronin 1A)
- CRB1 (crumbs cell polarity complex component 1)
- DBH (dopamine beta-hydroxylase)
- DCK (deoxycytidine kinase)
- DENR (density regulated re-initiation and release factor)
- DKFZP434A062 (uncharacterized LOC26102)
- DPF2 (double PHD fingers 2)
- DPM3 (dolichyl-phosphate mannosyltransferase subunit 3, regulatory)
- DUSP3 (dual specificity phosphatase 3)
- EBP (EBP cholestenol delta-isomerase)
- ECEL1 (endothelin converting enzyme like 1)
- EGFR (epidermal growth factor receptor)
- EHD1 (EH domain containing 1)
- EP300 (EP300 lysine acetyltransferase)
- EPHA3 (EPH receptor A3)
- ERAP1 (endoplasmic reticulum aminopeptidase 1)
- ERGIC3 (ERGIC and golgi 3)
- ETF1 (eukaryotic translation termination factor 1)
- F9 (coagulation factor IX)
- FERMT2 (FERM domain containing kindlin 2)
- FMO2 (flavin containing dimethylaniline monoxygenase 2)
- GAPDH (glyceraldehyde-3-phosphate dehydrogenase)
- GPLD1 (glycosylphosphatidylinositol specific phospholipase D1)
- H2BC8 (H2B clustered histone 8)
- HFE (homeostatic iron regulator)
- HSPH1 (heat shock protein family H (Hsp110) member 1)
- HUS1 (HUS1 checkpoint clamp component)
- IFI44L (interferon induced protein 44 like)
- IFNA14 (interferon alpha 14)
- IFT122 (intraflagellar transport 122)
- IL22RA1 (interleukin 22 receptor subunit alpha 1)
- IL6 (interleukin 6)
- INHBE (inhibin subunit beta E)
- ITCH (itchy E3 ubiquitin protein ligase)
- KCND3 (potassium voltage-gated channel subfamily D member 3)
- KCNJ5 (potassium inwardly rectifying channel subfamily J member 5)
- LHCGR (luteinizing hormone/choriogonadotropin receptor)
- LSR (lipolysis stimulated lipoprotein receptor)
- MAP2K2 (mitogen-activated protein kinase kinase 2)
- MELK (maternal embryonic leucine zipper kinase)
- MTMR7 (myotubularin related protein 7)
- NFIB (nuclear factor I B)
- NOX5 (NADPH oxidase 5)
- NPHP4 (nephrocystin 4)
- OPLAH (5-oxoprolinase, ATP-hydrolysing)
- PIN1 (peptidylprolyl cis/trans isomerase, NIMA-interacting 1)
- PPIA (peptidylprolyl isomerase A)
- PRAF2 (PRA1 domain family member 2)
- PRKCI (protein kinase C iota)
- RASA1 (RAS p21 protein activator 1)
- RETREG2 (reticulophagy regulator family member 2)
- SMARCA4 (SWI/SNF related BAF chromatin remodeling complex subunit ATPase 4)
- TDRD3 (tudor domain containing 3)
- TGFB3 (transforming growth factor beta 3)
- TM9SF3 (transmembrane 9 superfamily member 3)
- TMCO1 (transmembrane and coiled-coil domains 1)
- TMEM267 (transmembrane protein 267)
- TP53BP2 (tumor protein p53 binding protein 2)
- TSPAN3 (tetraspanin 3)
- UBR7 (ubiquitin protein ligase E3 component n-recognin 7)
- WASF3 (WASP family member 3)
- YME1L1 (YME1 like 1 ATPase)
- ZNF586 (zinc finger protein 586)
